# ARHGEF2

Organism: Homo sapiens
Source: Harmonizome dataset LINCS L1000 CMAP CRISPR Knockout Consensus Signatures
Set type: gene perturbation
Association: gene-gene associations by differential expression of gene A following perturbation of gene B
Measurement: gene expression by L1000 assay

Rho/Rac guanine nucleotide exchange factor (GEF) 2. Rho GTPases play a fundamental role in numerous cellular processes that are initiated by extracellular stimuli that work through G protein coupled receptors. The encoded protein may form complex with G proteins and stimulate rho-dependent signals. Alternatively spliced transcript variants encoding different isoforms have been identified.[provided by RefSeq, Jun 2009] (NCBI Entrez Gene Database, 9181)

Increased expression (250):
RPS4Y1, KDM5D, CASP2, LCN2, S100A2, MUC4, EIF1AY, COL6A1, CXCL8, LGALS13, SPARC, BPHL, DUOX2, SERINC5, PRUNE2, SCNN1A, CSGALNACT1, METRN, DDX3Y, PKIA, CD9, TFPI2, CXCL5, CHAC1, DACH1,
SLC25A14, RGS10, RTN2, GJA1, ACTG2, SIM2, CMPK1, KIF5C, LY6D, SERPINB9, KRT13, JAG1, PAEP, NEBL, NPTX2, TAGLN, IL13RA2, MT1X, FSTL1, DNTT, LTB, XPNPEP1, PDLIM3, RRM1, DLST,
IPO13, NRIP3, CEACAM5, EIF5A, HOXC6, DNMT3B, CTSZ, SHCBP1, OPHN1, PCSK1, MAN1C1, THEMIS2, F2RL1, MLXIP, RBM3, FYB1, SPON2, LCK, TSPAN1, AURKB, FAIM, CLEC11A, TPM2, CCN2, MXRA5,
MAL, RPS6KA1, OLFM4, IGF2BP3, PCP4, RNF125, SRPX2, CDCA4, THBS2, LRRFIP1, APBA2, COL6A3, CDC20, POU2AF1, IFITM2, ADD3, RRP12, GPM6B, TUBA1A, GNPTAB, ALDH2, SFRP4, CEACAM7, TTTY15, TXNDC9,
COL4A1, LAPTM5, AOPEP, RCBTB2, IL7R, AKIRIN1, SERPINB6, LOC283683, ZNF652, MAOA, IFITM1, SFPQ, PRKAR2B, TACC1, PDZK1IP1, KLF10, B4GALT6, PCSK1N, FHOD3, LMOD1, OSR2, USP9Y, SOCS2, PAN2, PIK3CD,
RAB11FIP1, DES, DLGAP5, CENPBD2P, SPA17, SLC39A4, GSTZ1, ALDH3B1, PPBP, SPRR3, BAX, BUB3, EFHC1, HNRNPA0, CDH1, CYCS, RFC2, CNTN1, EHD3, SORD, KCNJ16, NMU, DPYSL3, AKR7A3, NFKBIE,
PLS3, ZNF721, MLF1, ELK3, FDX1, SESN1, NXPE3, DENND2B, GINS4, CLTB, TAGLN3, PXDN, MUC16, FST, HELLS, CHEK1, CXCL1, SOX2, CALB1, SDC1, UBXN7, PRDX3, NEK11, TMC5, CD3D,
PLN, EEF1A2, LEFTY1, TNFAIP3, ZNF573, TAX1BP3, REG1A, JPT1, MMP10, MAPRE2, LPP, FGFBP1, HLA-DQA1, ARHGDIB, LOX, EFHC2, TM9SF3, ADAT1, NRN1, CD244, CCDC69, TCEAL9, EFEMP2, VCAN, KCNQ1,
ZFHX4, PDE4D, ATP1B3, VNN1, SPON1, PSMD13, MAP9, CYTL1, FKBP10, TST, PRR11, ATP8B1, H2AZ2, ZFPM2, SFXN1, RAG1, KAZN, EFHD2, PTPRE, TCIM, CDKN1C, GTPBP8, ZMYND8, BIRC2, SH3BGR,
BID, IFITM3, DNAJC12, ASRGL1, ASCL1, MYO5C, GPER1, NME5, PDLIM2, CD247, ITGAE, GPX1, HNRNPK, PRKCQ, GALNT1, CTSE, INHBA, HNRNPH1, SNCA, CHGB, DHRS9, MIPEP, HMGN2, BIRC5, AKR1B1

Decreased expression (248):
ARHGEF2, SPRED2, DNAJA3, ADIRF, XIC, CXCL10, SCGB2A2, AZGP1, CXCL11, SCGB1D2, KANK1, NT5E, MAMLD1, H1-2, RAPGEF5, TOX3, PDGFC, NIBAN1, CHI3L1, PDZD2, MAP7, ENPP2, SOX9, ARNT2, ELF5,
SERPINA1, GAB2, RNASE1, CCL19, AQP1, CLU, TIMP1, CYP1B1, CMAHP, TFPI, CA2, FGFR3, NUPR1, PCK1, PFKL, KCNN4, AKR1C3, HMGCS2, GATA6, CLIC2, PMP22, MS4A4A, ABCC4, SLC27A2, H2BC5,
RSAD2, SCRG1, HSD17B2, BAMBI, TSC22D1, STK26, CX3CL1, PRSS21, DUSP5, H2BC9, CEACAM1, DEPP1, XBP1, CEACAM6, SOCS1, RGS2, AREG, CNN3, SLC39A8, H2BC12, TPBG, ASNS, CCL8, KMO, NEAT1,
TPD52L1, TNFAIP6, MGP, TSPAN7, TPSAB1, PSMF1, MRPS30, KRT14, LAMP3, DKK1, SERPINE2, SLC16A1, EMP3, POGK, KIFAP3, LGALS3BP, ALG8, HP, ALCAM, EHF, B4GALT3, C1QA, KLF2, RRBP1, EFHD1,
RPN2, FGB, KLK5, C1orf115, SARS1, TMEM100, AFTPH, MYB, CA12, ASXL2, CRISP3, MGST3, COL15A1, DMTF1, CXCL9, H2AC8, IDO1, CYB5A, RHOB, OPN3, RCAN2, MAPK13, TRIB2, IFIH1, STXBP6,
ITPKB, DYNLRB1, HOXD1, DNM1L, PRDX6, PTGER4, SLCO4A1, SUCO, PHGDH, SLC5A6, FGF13, FNDC3B, A2M, UGT2B28, ADGRF5, UGCG, GCH1, EPS8, FLOT1, CDK14, TSPAN13, NPY1R, CKS1B, ZNF638, TBC1D9,
DTX4, CD40, ELMO1, HAX1, UGT2A3, PLD3, IL6, BTF3P11, HOXD3, CEP350, COCH, TNFAIP8, BST2, HK1, PEG10, CEP15, PNN, GUCY1A1, MORC2, B4GALT5, TNFSF10, EGLN1, TFF3, CPE, SLC38A1,
CITED2, HPGD, PILRB, ARHGAP29, MAGED2, GRB7, IRAG2, PTP4A3, MBNL3, MORC4, TIMP3, DMD, CFTR, SFTPB, IGFBP6, ATP1A1, S100A4, SLC24A3, CXCL13, SMG7, POSTN, KDM5C, ZMIZ1, WIF1, ATP2A3,
SPTBN1, GPI, EPHB3, RNPS1, LRRC31, SASH1, RGS13, TCTA, FGFR2, PLAGL1, CAPN2, FOLR1, HLA-DOB, TMEM260, CST3, DYNLL1, IFIT1, PLPP3, LGALS8, GRAMD2B, CNOT4, SORT1, EAF2, YY1AP1, CAPN6,
NDUFA3, LMO3, DDX42, DESI1, C21orf91, MGAM, FGG, SERPINI1, GBP1, MBNL2, GCK, ABCF3, SLAMF7, KCNJ2, TP53BP2, KHNYN, CSRP3, SMYD2, ENPP1, VTCN1, NDUFS4, IFIT2, BCL2A1

Link: https://ncbi.nlm.nih.gov/gene/9181
